# Glasdegib_NCI-H2030

Organism: Homo sapiens
Source: Harmonizome dataset Tahoe Therapeutics Tahoe 100M Perturbation Atlas
Set type: drug perturbation
Association: gene-drug perturbation associations by differential expression of gene following drug perturbation
Measurement: gene expression by RNA-seq

Glasdegib perturbation in NCI-H2030 cell line (Tahoe Therapeutics)

Increased expression (100):
- GRAMD1B (GRAM domain containing 1B)
- TM4SF1 (transmembrane 4 L six family member 1)
- HSP90AB1 (heat shock protein 90 alpha family class B member 1)
- TFPI2 (tissue factor pathway inhibitor 2)
- PDE4D (phosphodiesterase 4D)
- TXNRD1 (thioredoxin reductase 1)
- SLC38A2 (solute carrier family 38 member 2)
- HSP90AA1 (heat shock protein 90 alpha family class A member 1)
- FGB (fibrinogen beta chain)
- PM20D1 (peptidase M20 domain containing 1)
- ROBO2 (roundabout guidance receptor 2)
- HNRNPA2B1 (heterogeneous nuclear ribonucleoprotein A2/B1)
- TOP2A (DNA topoisomerase II alpha)
- TPM3 (tropomyosin 3)
- WWOX (WW domain containing oxidoreductase)
- NAMPT (nicotinamide phosphoribosyltransferase)
- VIM (vimentin)
- ERRFI1 (ERBB receptor feedback inhibitor 1)
- HSPA8 (heat shock protein family A (Hsp70) member 8)
- SPTBN1 (spectrin beta, non-erythrocytic 1)
- ITGA2 (integrin subunit alpha 2)
- NPM1 (nucleophosmin 1)
- AKAP12 (A-kinase anchoring protein 12)
- HSPD1 (heat shock protein family D (Hsp60) member 1)
- BICC1 (BicC family RNA binding protein 1)
- NQO1 (NAD(P)H quinone dehydrogenase 1)
- DGKD (diacylglycerol kinase delta)
- BIRC3 (baculoviral IAP repeat containing 3)
- HNRNPA1 (heterogeneous nuclear ribonucleoprotein A1)
- NCEH1 (neutral cholesterol ester hydrolase 1)
- ITGB1 (integrin subunit beta 1)
- BZW1 (basic leucine zipper and W2 domains 1)
- CFLAR (CASP8 and FADD like apoptosis regulator)
- NUCKS1 (nuclear casein kinase and cyclin dependent kinase substrate 1)
- ARL5B (ARF like GTPase 5B)
- RTN4 (reticulon 4)
- EDIL3 (EGF like and discoidin domains 3)
- LANCL1 (LanC like glutathione S-transferase 1)
- FAM168A (family with sequence similarity 168 member A)
- MIS18BP1 (MIS18 binding protein 1)
- ZBTB20 (zinc finger and BTB domain containing 20)
- MYL6 (myosin light chain 6)
- KLF6 (KLF transcription factor 6)
- AHNAK (AHNAK nucleoprotein)
- ACTR3 (actin related protein 3)
- RRM2 (ribonucleotide reductase regulatory subunit M2)
- SET (SET nuclear proto-oncogene)
- NRG1 (neuregulin 1)
- SRGN (serglycin)
- FAM107B (family with sequence similarity 107 member B)
- BIRC2 (baculoviral IAP repeat containing 2)
- BNIP3L (BCL2 interacting protein 3 like)
- ETS1 (ETS proto-oncogene 1, transcription factor)
- NRDC (nardilysin convertase)
- HDAC9 (histone deacetylase 9)
- YWHAE (tyrosine 3-monooxygenase/tryptophan 5-monooxygenase activation protein epsilon)
- RAD21 (RAD21 cohesin complex component)
- STMN1 (stathmin 1)
- CALM2 (calmodulin 2)
- ENAH (ENAH actin regulator)
- IMMT (inner membrane mitochondrial protein)
- AP2B1 (adaptor related protein complex 2 subunit beta 1)
- PRKDC (protein kinase, DNA-activated, catalytic subunit)
- MBNL1 (muscleblind like splicing regulator 1)
- SMAD3 (SMAD family member 3)
- RPL4 (ribosomal protein L4)
- RPL26 (ribosomal protein L26)
- CAPZA2 (capping actin protein of muscle Z-line subunit alpha 2)
- SPIDR (scaffold protein involved in DNA repair)
- TTC28 (tetratricopeptide repeat domain 28)
- LRMDA (leucine rich melanocyte differentiation associated)
- TBC1D5 (TBC1 domain family member 5)
- CENPF (centromere protein F)
- MIER1 (MIER1 transcriptional regulator)
- PTGES3 (prostaglandin E synthase 3)
- SYNCRIP (synaptotagmin binding cytoplasmic RNA interacting protein)
- ACACA (acetyl-CoA carboxylase alpha)
- CBX5 (chromobox 5)
- THBS1 (thrombospondin 1)
- DLGAP5 (DLG associated protein 5)
- DHX15 (DEAH-box helicase 15)
- BMP6 (bone morphogenetic protein 6)
- CAMTA1 (calmodulin binding transcription activator 1)
- TPX2 (TPX2 microtubule nucleation factor)
- CDC42 (cell division cycle 42)
- ALCAM (activated leukocyte cell adhesion molecule)
- FBL (fibrillarin rRNA 2'-O-methyltransferase)
- GLIS3 (GLIS family zinc finger 3)
- CXCL8 (C-X-C motif chemokine ligand 8)
- RBM8A (RNA binding motif protein 8A)
- RFWD3 (ring finger and WD repeat domain 3)
- ANO6 (anoctamin 6)
- RAD51B (RAD51 paralog B)
- PRDX1 (peroxiredoxin 1)
- FDPS (farnesyl diphosphate synthase)
- DDX5 (DEAD-box helicase 5)
- ADGRG6 (adhesion G protein-coupled receptor G6)
- STARD4 (StAR related lipid transfer domain containing 4)
- LUC7L3 (LUC7 like 3 pre-mRNA splicing factor)
- SOX4 (SRY-box transcription factor 4)

Decreased expression (100):
MT2A GAPDH FTL ERO1A IGFBP3 FTH1 ARIH1 RBM39 EIF1 HSPA5 TMSB10 NFAT5 P4HB RBM25 RPLP1 IGF2 FNDC3B ACTG1 WAC RAB7A LOC102724023 HSP90B1 PUM2 NOP58 HNRNPC
HLA-B NDRG1 ZNF207 HLA-A RAB1A POLR2A RPL35A GLG1 COPA RPS8 ABL2 FMNL2 ITCH ERBIN SMURF2 TRIO FOSB RPL31 SEC31A TLK1 KDM5B RPL36 RICTOR RABGEF1 ZFAND3
FBXO11 GFPT1 DOCK4 CSNK1A1 HSPA9 PARD3 TPT1 PLOD2 BASP1 ZSWIM6 FOS HM13 CNOT1 RPL8 ARF4 SRP54 KMT2E JMJD1C ARID4B USP36 FLNB BRD2 PDIA3 MED13 IFRD1
PYGL SENP6 HERPUD1 RPS19 CUL3 MORF4L2 GDNF RPS29 PTK2 STRN3 ASH1L TRA2A EXT1 HELZ FOXO3 RPS27 ANKRD11 NUFIP2 BAIAP2L1 RPL19 MYO1E RPS6 ADM IER3 JUN
